Fusidic acid_hTERT-HPNE
Homo sapiens, Harmonizome dataset Tahoe Therapeutics Tahoe 100M Perturbation Atlas

Fusidic acid perturbation in hTERT-HPNE cell line (Tahoe Therapeutics)

Set type: drug perturbation
Association: gene-drug perturbation associations by differential expression of gene following drug perturbation
Measurement: gene expression by RNA-seq

Increased expression (100):
- FN1 (fibronectin 1)
- HMGA2 (high mobility group AT-hook 2)
- STC1 (stanniocalcin 1)
- CXCL8 (C-X-C motif chemokine ligand 8)
- INHBA (inhibin subunit beta A)
- ITGB1 (integrin subunit beta 1)
- HSP90B1 (heat shock protein 90 beta family member 1)
- SERPINE1 (serpin family E member 1)
- HSPA5 (heat shock protein family A (Hsp70) member 5)
- ASPH (aspartate beta-hydroxylase)
- HIVEP2 (HIVEP zinc finger 2)
- PLOD2 (procollagen-lysine,2-oxoglutarate 5-dioxygenase 2)
- FNDC3A (fibronectin type III domain containing 3A)
- COL6A2 (collagen type VI alpha 2 chain)
- EXT1 (exostosin glycosyltransferase 1)
- JARID2 (jumonji and AT-rich interaction domain containing 2)
- LOX (lysyl oxidase)
- ITGA2 (integrin subunit alpha 2)
- SIPA1L1 (signal induced proliferation associated 1 like 1)
- MACF1 (microtubule actin crosslinking factor 1)
- CANX (calnexin)
- LDHA (lactate dehydrogenase A)
- ENO1 (enolase 1)
- FNDC3B (fibronectin type III domain containing 3B)
- MMP1 (matrix metallopeptidase 1)
- HNRNPA2B1 (heterogeneous nuclear ribonucleoprotein A2/B1)
- VCL (vinculin)
- NOTCH2 (notch receptor 2)
- HSP90AA1 (heat shock protein 90 alpha family class A member 1)
- AHNAK (AHNAK nucleoprotein)
- HLA-B (major histocompatibility complex, class I, B)
- ERRFI1 (ERBB receptor feedback inhibitor 1)
- MAML2 (mastermind like transcriptional coactivator 2)
- ZBTB38 (zinc finger and BTB domain containing 38)
- CALR (calreticulin)
- TGFBI (transforming growth factor beta induced)
- LIMS1 (LIM zinc finger domain containing 1)
- SOD2 (superoxide dismutase 2)
- ACTN1 (actinin alpha 1)
- ATP2B1 (ATPase plasma membrane Ca2+ transporting 1)
- PALLD (palladin, cytoskeletal associated protein)
- BRIP1 (BRCA1 interacting DNA helicase 1)
- GFPT1 (glutamine--fructose-6-phosphate transaminase 1)
- MAP4K4 (mitogen-activated protein kinase kinase kinase kinase 4)
- KCNMA1 (potassium calcium-activated channel subfamily M alpha 1)
- DYNC1H1 (dynein cytoplasmic 1 heavy chain 1)
- HDAC9 (histone deacetylase 9)
- NFAT5 (nuclear factor of activated T cells 5)
- COL6A3 (collagen type VI alpha 3 chain)
- CEMIP (cell migration inducing hyaluronidase 1)
- KIAA1217 (KIAA1217)
- TPT1 (tumor protein, translationally-controlled 1)
- PDLIM5 (PDZ and LIM domain 5)
- IQGAP1 (IQ motif containing GTPase activating protein 1)
- SAMD4A (sterile alpha motif domain containing 4A)
- BZW1 (basic leucine zipper and W2 domains 1)
- SLC38A2 (solute carrier family 38 member 2)
- HNRNPK (heterogeneous nuclear ribonucleoprotein K)
- ZSWIM6 (zinc finger SWIM-type containing 6)
- ABL2 (ABL proto-oncogene 2, non-receptor tyrosine kinase)
- INTS6 (integrator complex subunit 6)
- FMNL2 (formin like 2)
- PPP1R15A (protein phosphatase 1 regulatory subunit 15A)
- EEF2 (eukaryotic translation elongation factor 2)
- LAMC1 (laminin subunit gamma 1)
- ARHGEF10 (Rho guanine nucleotide exchange factor 10)
- SMAD3 (SMAD family member 3)
- GOLGB1 (golgin B1)
- NRIP1 (nuclear receptor interacting protein 1)
- FSTL1 (follistatin like 1)
- LPP (LIM domain containing preferred translocation partner in lipoma)
- ARHGAP22 (Rho GTPase activating protein 22)
- TLN1 (talin 1)
- PKM (pyruvate kinase M1/2)
- HYCC1 (hyccin PI4KA lipid kinase complex subunit 1)
- PRELID2 (PRELI domain containing 2)
- NABP1 (nucleic acid binding protein 1)
- DDX5 (DEAD-box helicase 5)
- EGFR (epidermal growth factor receptor)
- GLRX (glutaredoxin)
- HNRNPH1 (heterogeneous nuclear ribonucleoprotein H1)
- MYH9 (myosin heavy chain 9)
- SERINC1 (serine incorporator 1)
- PHF3 (PHD finger protein 3)
- PALM2AKAP2 (PALM2 and AKAP2 fusion)
- SFTPA2 (surfactant protein A2)
- TFPI (tissue factor pathway inhibitor)
- FAT1 (FAT atypical cadherin 1)
- YWHAZ (tyrosine 3-monooxygenase/tryptophan 5-monooxygenase activation protein zeta)
- MYO1D (myosin ID)
- TOP1 (DNA topoisomerase I)
- C3orf52 (chromosome 3 open reading frame 52)
- STC2 (stanniocalcin 2)
- RAB31 (RAB31, member RAS oncogene family)
- PTPN12 (protein tyrosine phosphatase non-receptor type 12)
- ADIPOR2 (adiponectin receptor 2)
- ANO6 (anoctamin 6)
- CLIP2 (CAP-Gly domain containing linker protein 2)
- TPR (translocated promoter region, nuclear basket protein)
- IER3 (immediate early response 3)

Decreased expression (100):
VIM, OXR1, PRKG1, GAPDH, ADGRB3, COL6A1, AKAP12, ROBO2, UACA, FAM13A, ADAMTS12, ADAMTS6, ATP13A3, TMEM165, MMAB, SPARC, TMSB10, GOLGA4, FRMPD4, MYO10, REV3L, PRRX1, P4HB, MMP12, COL1A1,
CLMP, SLC8A1, MEIS1, ZEB1, GPHN, CDH13, HIPK2, DDR2, ABI3BP, ZCCHC7, UBE2E2, COL8A1, PDE8A, ITGA1, PTPRG, USP3, RAB6A, PLEKHA5, P4HA1, NDRG1, MAP4, LCORL, SGIP1, GPCPD1, VCAN,
COL1A2, SBF2, AFF3, TANC2, GLI2, S100A6, BIRC6, ZFPM2, NPTX1, PLPP3, MAP4K5, PCDH9, ARHGAP10, DIP2C, LIMCH1, HHIP, IARS1, LGALS1, MON2, PAG1, PFN1, ITGB3, ITPR1, ADAM9, CCDC102B,
SIPA1L3, GARS1, ANO10, EBF1, COL5A3, WSB1, SASH1, DLC1, FTL, TRPC4, ESYT2, WNT5A, ASCC3, PTMA, TENM3, RNF145, BNC2, ZEB2, CNOT2, RAI14, MAP3K2, MARCKS, PRSS23, PIK3C2A, RPS23
